# CPC014 HCC515 6H-bl-009-10.0

Organism: Homo sapiens
Source: Enrichr library LINCS L1000 Chem Pert
Set type: genes differentially expressed after treatment with a drug or compound
Resource: https://clue.io/

Up-regulated or higher (51):
- PPP2R1B (protein phosphatase 2 scaffold subunit Abeta)
- NR0B2 (nuclear receptor subfamily 0 group B member 2)
- ADI1 (acireductone dioxygenase 1)
- PKP3 (plakophilin 3)
- GNG5 (G protein subunit gamma 5)
- ELAC2 (elaC ribonuclease Z 2)
- CNOT8 (CCR4-NOT transcription complex subunit 8)
- CPN2 (carboxypeptidase N subunit 2)
- MARS1 (methionyl-tRNA synthetase 1)
- TGFB2 (transforming growth factor beta 2)
- PTK2B (protein tyrosine kinase 2 beta)
- LSM14A (LSM14A mRNA processing body assembly factor)
- EDA (ectodysplasin A)
- TNFRSF11B (TNF receptor superfamily member 11b)
- CCNC (cyclin C)
- DNAJC9 (DnaJ heat shock protein family (Hsp40) member C9)
- CHML (CHM like Rab escort protein)
- PSMA7 (proteasome 20S subunit alpha 7)
- FRS2 (fibroblast growth factor receptor substrate 2)
- C5 (complement C5)
- CCNA2 (cyclin A2)
- POU5F1P4 (POU class 5 homeobox 1 pseudogene 4)
- IL2RB (interleukin 2 receptor subunit beta)
- PPP1R14B (protein phosphatase 1 regulatory inhibitor subunit 14B)
- C2orf68 (chromosome 2 open reading frame 68)
- TGM1 (transglutaminase 1)
- NPHP4 (nephrocystin 4)
- ATP2A3 (ATPase sarcoplasmic/endoplasmic reticulum Ca2+ transporting 3)
- OLFML2B (olfactomedin like 2B)
- C11orf71 (chromosome 11 open reading frame 71)
- NR0B1 (nuclear receptor subfamily 0 group B member 1)
- BCAP29 (B cell receptor associated protein 29)
- CBLL1 (Cbl proto-oncogene like 1)
- CASC3 (CASC3 exon junction complex subunit)
- ARL3 (ARF like GTPase 3)
- CNOT3 (CCR4-NOT transcription complex subunit 3)
- DNAH3 (dynein axonemal heavy chain 3)
- SPR (sepiapterin reductase)
- ARL6IP4 (ARF like GTPase 6 interacting protein 4)
- PRCP (prolylcarboxypeptidase)
- PARD3 (par-3 family cell polarity regulator)
- TAFAZZIN (tafazzin, phospholipid-lysophospholipid transacylase)
- PPP1R17 (protein phosphatase 1 regulatory subunit 17)
- CCDC59 (coiled-coil domain containing 59)
- CPNE6 (copine 6)
- ATP8A1 (ATPase phospholipid transporting 8A1)
- EPHB1 (EPH receptor B1)
- ANGPT2 (angiopoietin 2)
- UTP14A (UTP14A small subunit processome component)
- CAMK2G (calcium/calmodulin dependent protein kinase II gamma)
- ITGB3 (integrin subunit beta 3)

Down-regulated or lower (52):
CEP85 CSNK1A1 IDH2 DDX19A CPOX HEG1 AQP1 CD164 AP1M2 ICAM1 IGHM CHD7 RFC5 ALDH7A1 ATP9A AKR1B1 HSPH1 ARHGAP25 HNRNPL ALX3 EP400 BSPRY FAM149B1 SEC22B TLR4
CXCR1 RTN2 ABHD6 DNAL4 CCL4 BCL7A CENPS DPY19L2P2 TAF6 IGF2R PHGDH OR10J1 ELF4 DRD1 SMYD3 MELK AFF1 AKR1C1 ALOX5AP UBE3C NPAS2 ACYP2 CCPG1 NSUN6 ADCK2
CLDN5 ATXN2L
